Set: AKT1 KNOCKOUT MOUSE GSE39699 SAMPLE 1979
Species: Mus musculus
Database: KEA3, kinase perturbations GEO library
Content: genes that change after a single kinase is perturbed (GEO study)

Genes (191):
Cstpp1, 1600017P15Rik, 1700003F12Rik, Tcp11x2, 1700008O03Rik, 1700025L06Rik, 1700029N11Rik, 1700066J03Rik, 1700092C02Rik, 1700108J01Rik, 2010110G14Rik, 2210418O10Rik, 2310007H11Rik, 2610300M13Rik, 2810038D20Rik, 2810404F17Rik, Bmerb1, 4921508D12Rik, Glt6d2, 4930474M22Rik, 4930539C22Rik, 4930578I06Rik, 5033418A18Rik, 5930438M14Rik, 6330411D24Rik,
6430584L05Rik, 6720474J12Rik, S100a7l2, 9330153N18Rik, A130012F09, A130013F12Rik, A230059G12Rik, A230083G16Rik, A330035P11Rik, A430072C10Rik, A830036E02Rik, A930038B10Rik, Actn2, Adam6a, Akap5, Alox8, Amz1, Arhgef4, B3gnt3, B630006K09Rik, Baiap3, Barx1, BC048502, Bcl6, Bend6,
Bpi, Btg4, C030017G13Rik, C2cd4b, C430019N01Rik, Camp, Ccdc82, Ccl12, Cd70, Cdrt4, Ceacam12, Cfd, Chrna5, Ckmt2, Cltrn, Clvs2, Cmtm2b, Coro6, Cxcl3, Cyct, Cyp7a1, D030005H02Rik, Defb6, Dlx6, Dnah11,
Dppa3, Edn2, Etv2, F930017D23Rik, F830045P16Rik, Fam89a, Fbxw18, Frmpd3, Fsip1, Fxyd7, Gal3st4, Gm10322, Gm12408, Gm3740, Gm9615, Got1l1, Gpr176, Grm1, Hamp2, Hoxaas3, Igk-V4, Igkv3-4, Itgbl1, Kap, Kcnh3,
Kcnj1, Kif2c, Klra8, Krtap5-2, Lce1d, Lce1f, Lgals2, Lingo3, LOC102632160, LOC102633112, LOC102634061, LOC102640237, LOC102640545, LOC102640815, LOC238440, LOC628062, Lrit2, Lrrc7, Lrriq4, Lrtm1, Lypd6b, Mafa, Mb, Mmp12, Mmp3,
Mpp4, Myh6, Myom3, Nek11, Npy5r, Nr2e1, Ntf3, Ntrk1, Nxf2, Or8k38, Or5w17, Or9m1, Or4a74, Or2y1e, Or8a1b, Or13a26, Or13a28, Or51v8, Or56b1, Or52e15, Or2t6, Or7g33, Or7g34, Or10j5, Pdcd1,
Pdxp, Ppm1n, Pramel4, Samd15, Serpinb11, Sertad4, Shox2, Slain1, Slc26a4, Sorbs2os, Spdya, Spink12, Stc2, Stx1b, Sult2a3, Sult2a4, Sult2a5, Sult2a6, Syce3, Sycp3, Tagln3, Tas2r102, Tas2r130, Tbx3os2, Tent5d,
Tiam2, Tmem156, Tnfsf4, Tnni3, Tcra, Ubap1, Ugt1a9, Upp2, Vdr, Vil1, Vmn1r16, Vmn1r83, Wee1, Xlr5c, Zbbx, Zfp334
